# CRCGN016_MCF10A.WT.HP_24H:H19

Organism: Homo sapiens
Source: Harmonizome dataset Carcinogenome Chemical Perturbation Carcinogenicity Signatures
Set type: small molecule perturbation
Association: gene-small molecule perturbation associations by differential expression of gene following small molecule perturbation
Measurement: gene expression by L1000 assay

estriol 101.96 um perturbation at 24 h in MCF10A.WT.HP (Carcinogenome)

Increased expression (14):
SPAG4, AMDHD2, ZNF586, DENND2D, GRB10, MICALL1, OLFML2B, HOXA5, HMGA2, AGR2, ASAP1, AHCYL1, GCLM, PTK2

Decreased expression (29):
TXNDC9, SGK1, KRT14, DYNLT3, PLK1, PRCP, STARD7, GDF15, CYCS, HSPA8, UNC50, COXFA4, DNM1L, REV1, PIK3C2B, MMADHC, THAP11, PRR15L, PDCD10, YARS2, COX5B, ACTR1B, EVC, PRRG2, EIF5B,
JUP, JADE2, FRMPD4, CRYM
